Gene list: BRD-A07875874_Cilnidipine_HEPG2_6.0_h_10.0_um
Species: Homo sapiens
Database: Harmonizome dataset LINCS L1000 CMAP Signatures of Differentially Expressed Genes for Small Molecules
Set type: small molecule perturbation
Association: gene-small molecule associations by differential expression of gene following small molecule perturbation
Measurement: gene expression by L1000 assay

Increased expression (45):
MMP9 CLIC4 TDO2 SERPINB2 CHGB GPNMB CAMK2N1 CCL2 BEX4 SOD2 HLA-DQA1 DDIT4 CXCL10 C1QB RRAGD MCOLN1 LCN2 PSMD2 SELENOP H1-2 IGHM PTGDS QPCT CCND2 CLC
IFI16 SNAI2 S100A8 MFAP5 WARS1 PCSK1 PERP TPD52 PLAU IKZF1 ITM2A TMEM176B 1060P11.3 MAP7 CSTA IGKC WT1 CD14 PSMD10 IDO1

Decreased expression (26):
- B3GNT1
- EIF1AY (eukaryotic translation initiation factor 1A Y-linked)
- ABAT (4-aminobutyrate aminotransferase)
- MSMO1 (methylsterol monooxygenase 1)
- ID3 (inhibitor of DNA binding 3)
- CTSH (cathepsin H)
- NQO1 (NAD(P)H quinone dehydrogenase 1)
- DDX3Y (DEAD-box helicase 3 Y-linked)
- EFEMP1 (EGF-like fibulin extracellular matrix protein 1)
- SLC4A4 (solute carrier family 4 member 4)
- APOLD1 (apolipoprotein L domain containing 1)
- ALDH3A2 (aldehyde dehydrogenase 3 family member A2)
- RPL37A (ribosomal protein L37a)
- TLR4 (toll like receptor 4)
- MYH10 (myosin heavy chain 10)
- RPS6KA1 (ribosomal protein S6 kinase A1)
- DKK1 (dickkopf Wnt signaling pathway inhibitor 1)
- ANK3 (ankyrin 3)
- FLRT3 (fibronectin leucine rich transmembrane protein 3)
- PDZK1 (PDZ domain containing 1)
- ERBB2 (erb-b2 receptor tyrosine kinase 2)
- CA12 (carbonic anhydrase 12)
- MYBPC1 (myosin binding protein C1)
- GSTM3 (glutathione S-transferase mu 3)
- CSRP2 (cysteine and glycine rich protein 2)
- PYCARD (PYD and CARD domain containing)
